Gene set: LJP006 BT20 3H-QL-XII-47-0.37
Species: Homo sapiens
Database: Enrichr library LINCS L1000 Chem Pert
Set type: genes differentially expressed after treatment with a drug or compound
Resource: https://clue.io/

Up-regulated or higher (64):
- H2BC21 (H2B clustered histone 21)
- EGR1 (early growth response 1)
- HES1 (hes family bHLH transcription factor 1)
- IER5 (immediate early response 5)
- PMAIP1 (phorbol-12-myristate-13-acetate-induced protein 1)
- NR4A3 (nuclear receptor subfamily 4 group A member 3)
- TXNIP (thioredoxin interacting protein)
- ARID4B (AT-rich interaction domain 4B)
- IL6 (interleukin 6)
- HBEGF (heparin binding EGF like growth factor)
- MYC (MYC proto-oncogene, bHLH transcription factor)
- ATF3 (activating transcription factor 3)
- GADD45A (growth arrest and DNA damage inducible alpha)
- SDC2 (syndecan 2)
- PLPP3 (phospholipid phosphatase 3)
- IRS1 (insulin receptor substrate 1)
- SFRP1 (secreted frizzled related protein 1)
- GSTM3 (glutathione S-transferase mu 3)
- JMJD1C (jumonji domain containing 1C)
- CSGALNACT1 (chondroitin sulfate N-acetylgalactosaminyltransferase 1)
- PPP1R15A (protein phosphatase 1 regulatory subunit 15A)
- KDM3A (lysine demethylase 3A)
- LDLR (low density lipoprotein receptor)
- MAP7 (microtubule associated protein 7)
- H2BC8 (H2B clustered histone 8)
- AREG (amphiregulin)
- GEM (GTP binding protein overexpressed in skeletal muscle)
- TIPARP (TCDD inducible poly(ADP-ribose) polymerase)
- IRS2 (insulin receptor substrate 2)
- TBX3 (T-box transcription factor 3)
- PSPH (phosphoserine phosphatase)
- NR4A2 (nuclear receptor subfamily 4 group A member 2)
- EGR2 (early growth response 2)
- HMGB2 (high mobility group box 2)
- PALLD (palladin, cytoskeletal associated protein)
- CCN1 (cellular communication network factor 1)
- IER3 (immediate early response 3)
- FGF13 (fibroblast growth factor 13)
- SPOCK1 (SPARC (osteonectin), cwcv and kazal like domains proteoglycan 1)
- CYTH1 (cytohesin 1)
- KLF4 (KLF transcription factor 4)
- CYP1B1 (cytochrome P450 family 1 subfamily B member 1)
- JUN (Jun proto-oncogene, AP-1 transcription factor subunit)
- TNFAIP6 (TNF alpha induced protein 6)
- TGIF1 (TGFB induced factor homeobox 1)
- ZBTB18 (zinc finger and BTB domain containing 18)
- FILIP1L (filamin A interacting protein 1 like)
- NR4A1 (nuclear receptor subfamily 4 group A member 1)
- EGR3 (early growth response 3)
- TNFRSF12A (TNF receptor superfamily member 12A)
- FN1 (fibronectin 1)
- ZFP36 (ZFP36 zinc finger CCCH-type)
- KLF10 (KLF transcription factor 10)
- AZGP1 (alpha-2-glycoprotein 1, zinc-binding)
- TRIB1 (tribbles pseudokinase 1)
- PHLDA1 (pleckstrin homology like domain family A member 1)
- FOSB (FosB proto-oncogene, AP-1 transcription factor subunit)
- NFE2L2 (NFE2 like bZIP transcription factor 2)
- MAFF (MAF bZIP transcription factor F)
- CCN2 (cellular communication network factor 2)
- BTG1 (BTG anti-proliferation factor 1)
- KCNK1 (potassium two pore domain channel subfamily K member 1)
- TUFT1 (tuftelin 1)
- FOSL1 (FOS like 1, AP-1 transcription factor subunit)

Down-regulated or lower (33):
- IFITM1 (interferon induced transmembrane protein 1)
- C3 (complement C3)
- IGL (immunoglobulin lambda locus)
- SLC39A8 (solute carrier family 39 member 8)
- GUSBP11 (GUSB pseudogene 11)
- IGLL3P (immunoglobulin lambda like polypeptide 3, pseudogene)
- TMEM45A (transmembrane protein 45A)
- IGKC (immunoglobulin kappa constant)
- UGT2B17 (UDP glucuronosyltransferase family 2 member B17)
- NXN (nucleoredoxin)
- RGS1 (regulator of G protein signaling 1)
- FGFR2 (fibroblast growth factor receptor 2)
- IGKV1-5 (immunoglobulin kappa variable 1-5)
- FCER1A (Fc epsilon receptor Ia)
- CYP4B1 (cytochrome P450 family 4 subfamily B member 1)
- SLC6A8 (solute carrier family 6 member 8)
- BGN (biglycan)
- FABP5 (fatty acid binding protein 5)
- DDIT4 (DNA damage inducible transcript 4)
- IGHM (immunoglobulin heavy constant mu)
- ITPR3 (inositol 1,4,5-trisphosphate receptor type 3)
- MARCKSL1 (MARCKS like 1)
- KRT4 (keratin 4)
- IGLJ3 (immunoglobulin lambda joining 3)
- PLBD1 (phospholipase B domain containing 1)
- LCN2 (lipocalin 2)
- PODXL (podocalyxin like)
- MRPS2 (mitochondrial ribosomal protein S2)
- MZB1 (marginal zone B and B1 cell specific protein)
- ADA (adenosine deaminase)
- JCHAIN (joining chain of multimeric IgA and IgM)
- KRT6A (keratin 6A)
- CA12 (carbonic anhydrase 12)
